CPC006 A375 6H-chr 2797-80.0
Homo sapiens, Enrichr library LINCS L1000 Chem Pert

Set type: genes differentially expressed after treatment with a drug or compound
Resource: https://clue.io/

Up-regulated or higher (42):
- ADCYAP1 (adenylate cyclase activating polypeptide 1)
- ADH5 (alcohol dehydrogenase 5 (class III), chi polypeptide)
- AGPAT1 (1-acylglycerol-3-phosphate O-acyltransferase 1)
- ANP32A (acidic nuclear phosphoprotein 32 family member A)
- AP2S1 (adaptor related protein complex 2 subunit sigma 1)
- ARID5B (AT-rich interaction domain 5B)
- ASRGL1 (asparaginase and isoaspartyl peptidase 1)
- ATP11A (ATPase phospholipid transporting 11A)
- BTF3P11 (basic transcription factor 3 pseudogene 11)
- CACNG4 (calcium voltage-gated channel auxiliary subunit gamma 4)
- CACNG5 (calcium voltage-gated channel auxiliary subunit gamma 5)
- CCL25 (C-C motif chemokine ligand 25)
- CCR9 (C-C motif chemokine receptor 9)
- CD40 (CD40 molecule)
- CDC27 (cell division cycle 27)
- CFH (complement factor H)
- CHRNA9 (cholinergic receptor nicotinic alpha 9 subunit)
- CMAS (cytidine monophosphate N-acetylneuraminic acid synthetase)
- CPD (carboxypeptidase D)
- CYP2W1 (cytochrome P450 family 2 subfamily W member 1)
- DCAF10 (DDB1 and CUL4 associated factor 10)
- DCAF11 (DDB1 and CUL4 associated factor 11)
- DHRS7 (dehydrogenase/reductase 7)
- DYNC2LI1 (dynein cytoplasmic 2 light intermediate chain 1)
- EZH1 (enhancer of zeste 1 polycomb repressive complex 2 subunit)
- EZH2 (enhancer of zeste 2 polycomb repressive complex 2 subunit)
- HTR2C (5-hydroxytryptamine receptor 2C)
- IFNGR1 (interferon gamma receptor 1)
- ITGA4 (integrin subunit alpha 4)
- JUN (Jun proto-oncogene, AP-1 transcription factor subunit)
- LOXL3 (lysyl oxidase like 3)
- MVB12B (multivesicular body subunit 12B)
- NR3C1 (nuclear receptor subfamily 3 group C member 1)
- PAX4 (paired box 4)
- PPARG (peroxisome proliferator activated receptor gamma)
- SHB (SH2 domain containing adaptor protein B)
- SMC1A (structural maintenance of chromosomes 1A)
- SMNDC1 (survival motor neuron domain containing 1)
- SPICE1 (spindle and centriole associated protein 1)
- SYK (spleen associated tyrosine kinase)
- TCERG1 (transcription elongation regulator 1)
- UNC93B1 (unc-93B1 regulator of TLR signaling)

Down-regulated or lower (25):
LINC01565, GPATCH3, ADAMTS2, OXCT1, ETF1, DNAJC1, COL4A6, ADCY2, CNOT4, ATP5MJ, CLEC7A, RPN1, COL5A1, HROB, COPB2, ASGR1, DAXX, EGFR, DHRS2, AURKA, CPA2, COX7C, LSR, ASB1, BSPRY
